Elavl1 KO mouse GSE49225 sample 2837
Mus musculus, Enrichr library Gene Perturbations from GEO

Study: GSE49225
Set type: genes differentially expressed after knockdown, knockout, mutation or overexpression of the named gene
Resource: http://www.ncbi.nlm.nih.gov/geo/

Up-regulated or higher (232):
1810015C11Rik, 2210409E12Rik, 4933411D12Rik, 4933427D14Rik, 6720422M22Rik, 9930105H17Rik, A730054J21Rik, Acadsb, Ackr3, Actg2, Adh1, Aldh1a1, Aldh1a7, Ankrd1, Anxa1, Aplp1, Aqp1, B4galnt2, Bcl7a, Bmp4, Brinp1, Btbd1, C030013C21Rik, C030034I22Rik, C130040J23Rik,
C1qtnf3, Ccdc68, Ccn2, Ccnd2, Ccng1, Cd1d1, Cd200, Cdh13, Cdh3, Cdkn1a, Cdkn1c, Cdo1, Cdsn, Ckap2, Ckb, Cldn10, Col1a2, Col2a1, Col4a1, Col4a2, Copg2os2, Cpe, Crip2, Crlf1, D130046C19Rik,
Dbp, Ddit4l, Def6, Depp1, Dglucy, Dhrs9, Dkk3, Dusp8, Ecrg4, Edn1, Eepd1, Efna5, Eid2, Elobl, Emb, Epdr1, Ephx1, Fam177a, Fastkd3, Fbxo25, Fbxo46, Fgf10, Fgfrl1, Fhl1, Fkbp9,
Fndc10, Folh1, Fst, Fstl3, Fxyd6, Gab1, Gas6, Gata2, Gde1, Gfer, Gfod2, Gimap6, Gjb3, Glrx, Gm3014, Gm9930, Gm9983, Gpc3, Gpr88, Gspt2, Gyg1, H19, H1f0, H2ac25, H4c1,
H4c11, Hadhb, Herc2, Hmcn1, Hnf1b, Hoxa5, Hoxa7, Idh2, Ikzf2, Inmt, Irf2bp1, Irx2, Isl1, Itpr1, Itpripl2, Izumo4, Kcne4, Kctd1, Kctd15, Klhl30, Lama5, Ldb2, Lhx9, Lims2, Lipo1,
Llgl2, Lrp11, Lrrc75b, Lrrn3, Lum, Mageh1, Map3k1, Mef2c, Mid2, Mios, Mir181a-1hg, Mks1, Mogat1, Moxd1, Nanos1, Nipa1, Nkd2, Nox4, Npr2, Nrep, Nrip1, Nrp1, Nt5c3, Nudt19, Nxn,
Ogn, Olfm1, Pabpc2, Palmd, Pard6g, Parm1, Pcdhb7, Peg13, Pid1, Pik3r3, Pitx2, Pkia, Pak1, Polr1g, Popdc1, Popdc3, Ppargc1a, Ppp1r3c, Prss35, Psmd8, Ptgr3, Ptx3, Pygb, Rab5b, Rasl11b,
Rcan2, Rgs5, Rgs6, Rnd3, Rnf113a2, Rspo2, Rspo3, Rxfp1, Samd5, Sccpdh, Sdr39u1, Sema3f, Serinc2, Serpina3n, Serpinb10, Serpinb1a, Serpinb2, Serpinb6c, Serping1, Shox2, Slc14a1, Slc1a3, Sorl1, Spats2l, Spc25,
St8sia2, Stbd1, Tbx3, Tcaf2, Tceal3, Tceal5, Tenm4, Polk, Tet1, Tfcp2l1, Tgfb3, Thumpd1, Thy1, Timcc, Timmdc1, Tinag, Tinagl1, Tmem126b, Tmem238, Tmem267, Tmem80, Tnfrsf11b, Tnnt1, Tox, Tspan7,
Vegfd, Vmac, Vopp1, Zc2hc1a, Zdhhc15, Zfp940, Zmat3

Down-regulated or lower (368):
Grhpr, Cuedc1, Xdh, Defb5, Csprs, Nsl1, Rspo1, Psmb9, Cd274, Cxcl1, Ptges, Irf9, Fbln1, Cryba4, Vegfc, Mx2, Pmvk, Oas2, H2-M3, Slc2a3, Lrrc15, Plac1, Hvcn1, Iigp1c, Irgm2,
Mark1-ps1, Fam167a, Sprr1a, Zfp160, Pcyt1b, Tap2, Col14a1, Csrnp1, Pmepa1, Kif4, AW551984, Ptgis, Eif4ebp1, Zcwpw1, Rbmx, Prl2c4, Dhcr24, Akr1b8, Col6a5, Slco4a1, Hexd, Shfl, Clcn7, Cpxm1, Bnc1,
Kcnk5, Aldh3b1, Cd34, Cebpb, Gbp2b, Cxadr, Hsf4, Entpd2, Mfap4, C3, Creb3l1, Tgfbi, Krt19, Gm10309, Erdr1x, Lefty1, Greb1, Gpr149, Flvcr2, Plxdc1, Igdcc4, Upp1, Sp140, Fkbp11, Cxcl10,
Ccl5, Mfsd2a, Ramp3, Dram1, Plac8, Cbr3, Rhbdl1, Ccl7, Tmem176b, Rgcc, Znhit6, Sbsn, Ces2g, Thbs2, Nxph2, Hoxc9, Dctd, Srpra, Plekhg4, Usp18, Ptprv, Gbp7, Cox7a1, Rgs17, H2-M2,
Isg20, Isg15, Prl2c2, Fbxo32, Fbxo2, Cmpk2, Or7e177, Arc, Tmem106a, BC017643, Ccl9, Havcr2, Or11l3, Trpv2, Xist, Uchl1, Axin2, Mapk12, Ppef1, Scd1, Mycl, Pter, Oasl2, Apol7a, Rnf213,
Nhsl2, Pla1a, Or4c35, Pdzrn4, Crabp1, Slc12a1, Peli2, Mmp13, Oas1g, Gbp2, Gabra3, Sirt4, Gldc, Cdkn3, C1qtnf12, Hspb8, Pamr1, Gm5886, BC048609, Kcnj2, Alx4, Angptl4, Hgf, Coxfa4l3, Pdgfb,
Eva1a, Pcsk9, Stmn2, Gsdmd, Alox5ap, Lgals3bp, Col15a1, Gdnf, Fam25a, Arhgap18, Xlr4a, Gstk1, Zfp985, Nudt7, Tor4a, Tgfbr3, Gngt2, Ccl8, Adamts4, Gbp3, Syne4, Ppan, Cd59a, 5330423I11Rik, Eng,
Bcl6b, Flrt3, Gdf10, Pcyt2, Mgat3, AI118078, Gstt1, Gpr137b-ps, Tmem176a, Bmper, Bdkrb1, Sprr2k, Dipk1b, 1700056E22Rik, Etv4, Lrmda, Scara5, Ifit3, Bdh2, Fgf7, Slc25a45, Cxcl16, Leap2, Ccn5, Ccl27a,
Dpt, Gm10115, Abcb1b, Ubd, Ttll6, Cpne4, Cd74, Asgr1, Otx1, Treml2, Rsad2, Ly6e, Cyp7b1, Cxcl15, Slc7a11, Ogfod3, Tnfsf15, Brinp3, H2-DMb2, Ociad2, A130038J17Rik, Anpep, Hoxc10, Nnmt, Apol9a,
Enpp2, Prkar1b, Aldh3a1, Gm16740, Rom1, Foxred2, Podnl1, Ctsk, 9430047L24Rik, AI607873, Mrgprf, Ube2l6, Mea1, Gpx7, Miat, Apol10b, Actn3, Pdlim4, Tmem86a, St6galnac2, Rbp1, Nt5dc2, Map1lc3a, Iapp, Psme1,
Scara3, Ell3, Cnrip1, Uba7, Ddx25, Mmp3, Cxcl9, Gria1, Gnb1, Rrad, Mgst1, Map4k1, Cavin4, Lrrc17, Aqp5, Ca5b, Mmp9, Prl2c3, Slc6a4, Bst2, Gm19279, Cpz, Layn, Sp100, Ccl2,
Evi2a, Hspa12b, Smpdl3b, Cygb, Foxf1, Irf7, Mmp10, Psmb8, Slco2a1, Angptl6, Igfbp3, Grin3a, Pstpip1, Aif1l, Cthrc1, F2rl2, Osr2, Dpep1, Qpct, Dhx58, Traf1, Kcmf1, Ifi35, Aldoc, Tmem45a,
Baiap2l1, Igfbp6, Tspo, Cyp2c23, Pfkfb3, Slc2a6, Ca12, Rfpl4b, Btc, Il33, Cavin2, Fsd1, Sod3, Niban1, Zfp52, Fam180a, Lypd1, Phf11d, Cfap92, Ggt7, Ooep, Il13ra1, Slfn2, Cdhr1, Itga10,
Arv1, Psmb10, Ugcg, Mfap5, Socs3, Ncoa3, Slc35g2, Mlkl, Gfpt2, Pld6, Renbp, Ghdc, Itgb7, Ppbp, Sik1, Timp1, Fam237b, Nlrc5, Raet1b, H2-T23, Tssk2, Ifi27l2a, Apol9b, Lgi2, Vmn2r91,
Sting1, Cox6a2, Cdpf1, Uap1, Igtp, Atf4, Slc2a10, Epha3, Tomm22, Serpina3g, Ecm1, D930027P08Rik, H2-DMb1, Arhgap22, Gm9895, Stac2, Bmp3, Pbp2
